BRD-K61033289_15-Deoxy-?12,14-prostaglandin J2_VCAP_6.0_h_10.0_um
Homo sapiens, Harmonizome dataset LINCS L1000 CMAP Signatures of Differentially Expressed Genes for Small Molecules

Set type: small molecule perturbation
Association: gene-small molecule associations by differential expression of gene following small molecule perturbation
Measurement: gene expression by L1000 assay

Increased expression (70):
SLC16A6, DNAJB1, IFRD1, NRCAM, CXCL6, DAB2, ACKR3, C5AR1, PSAP, SCRG1, ME1, CD55, SLC7A11, RAD23B, PTP4A1, S100A12, MERTK, NPL, HILPDA, SLC7A7, PAWR, CDKN1A, PGD, SELENOP, ABCC5,
UGDH, VCAM1, AKR1C3, C1QB, HMOX1, PIR, AKR1B10, STC2, TXNRD1, NQO2, BLVRB, HBB, GCLM, G6PD, ODC1, CXCL12, FTH1, IMPA2, CD163, HSPA1A, AKR1C2, JMJD6, 1060P11.3, RAB32, CLU,
PPBP, NQO1, HTATIP2, ADM, HSPA6, PLIN2, CHMP1B, HSPA8, NEAT1, MARCKS, CD14, MMP3, CBR1, CXCL8, MAP7, SMPDL3A, ENPP1, AKR1C1, MAFB, TALDO1

Decreased expression (56):
ACTG2, ADH1B, ALDH1A2, ALDH9A1, AMIGO2, ASRGL1, C4BPA, CNN1, CNN3, CPM, CTSH, DDX3Y, DKK3, F3, FBLN1, FHL1, GPX1, HES1, HEY1, HSD11B1, IFI44L, IFI6, LAMC2, LAMP3, LAMP5,
LDHB, LITAF, LRRC17, MLPH, MX1, MX2, NCAM1, NT5E, OAS2, PLAT, PTCH1, SDC1, SDC2, SEMA3A, SFRP1, SFTPA2, SLC43A3, SPARC, SPINK1, TFPI2, TFRC, TMC5, TMEM123, TMEM87A, TMX4,
TPM2, TUBA1A, TXNIP, VIM, WFDC2, ZBTB18
